# rosiglitazone-5593

Organism: Homo sapiens
Source: Harmonizome dataset CMAP Signatures of Differentially Expressed Genes for Small Molecules
Set type: small molecule perturbation
Association: gene-small molecule associations by differential expression of gene following small molecule perturbation
Measurement: gene expression by microarray

Increased expression (100):
- AAK1 (AP2 associated kinase 1)
- ABCB6 (ATP binding cassette subfamily B member 6 (LAN blood group))
- ACAN (aggrecan)
- ACTL8 (actin like 8)
- ACVR1B (activin A receptor type 1B)
- ADAM19 (ADAM metallopeptidase domain 19)
- ADAM23 (ADAM metallopeptidase domain 23)
- ALDH6A1 (aldehyde dehydrogenase 6 family member A1)
- ALDOB (aldolase, fructose-bisphosphate B)
- ANKH (ANKH inorganic pyrophosphate transport regulator)
- APAF1 (apoptotic peptidase activating factor 1)
- AQP3 (aquaporin 3 (Gill blood group))
- AZGP1 (alpha-2-glycoprotein 1, zinc-binding)
- BTBD18 (BTB domain containing 18)
- BUB1 (BUB1 mitotic checkpoint serine/threonine kinase)
- C8A (complement C8 alpha chain)
- CASP4 (caspase 4)
- CCL13 (C-C motif chemokine ligand 13)
- CCL19 (C-C motif chemokine ligand 19)
- CHST4 (carbohydrate sulfotransferase 4)
- CYLD (CYLD lysine 63 deubiquitinase)
- CYP2E1 (cytochrome P450 family 2 subfamily E member 1)
- DDX51 (DEAD-box helicase 51)
- DEF6 (DEF6 guanine nucleotide exchange factor)
- DHRS12 (dehydrogenase/reductase 12)
- DNAH17 (dynein axonemal heavy chain 17)
- DPYSL4 (dihydropyrimidinase like 4)
- DYSF (dysferlin)
- EGFR (epidermal growth factor receptor)
- EML2 (EMAP like 2)
- EPS8L3 (EPS8 signaling adaptor L3)
- FAM182B (family with sequence similarity 182 member B)
- FAXDC2 (fatty acid hydroxylase domain containing 2)
- FCMR (Fc mu receptor)
- FRMD8 (FERM domain containing 8)
- FUT7 (fucosyltransferase 7)
- GP2 (glycoprotein 2)
- GPATCH4 (G-patch domain containing 4 (gene/pseudogene))
- GRM6 (glutamate metabotropic receptor 6)
- GSK3A (glycogen synthase kinase 3 alpha)
- GSTA3 (glutathione S-transferase alpha 3)
- HAB1
- HBB (hemoglobin subunit beta)
- HGFAC (HGF activator)
- HIVEP3 (HIVEP zinc finger 3)
- HRH3 (histamine receptor H3)
- HSF2BP (heat shock transcription factor 2 binding protein)
- IFNA14 (interferon alpha 14)
- ITGB3 (integrin subunit beta 3)
- ITM2C (integral membrane protein 2C)
- KANK1 (KN motif and ankyrin repeat domains 1)
- KCNAB1 (potassium voltage-gated channel subfamily A regulatory beta subunit 1)
- KCNAB3 (potassium voltage-gated channel subfamily A regulatory beta subunit 3)
- LAIR1 (leukocyte associated immunoglobulin like receptor 1)
- LINC00574 (long independently transcribed non-coding RNA 574)
- LINC03124 (long independently transcribed non-coding RNA 3124)
- LMTK1 (lemur tail kinase 1)
- LONRF3 (LON peptidase N-terminal domain and ring finger 3)
- LRCH4 (leucine rich repeats and calponin homology domain containing 4)
- LRP12 (LDL receptor related protein 12)
- MDM2 (MDM2 proto-oncogene)
- MEG3 (maternally expressed 3)
- MIER2 (MIER family member 2)
- MTHFR (methylenetetrahydrofolate reductase)
- MTSS2 (MTSS I-BAR domain containing 2)
- MYBPC3 (myosin binding protein C3)
- NFATC4 (nuclear factor of activated T cells 4)
- NPRL2 (NPR2 like, GATOR1 complex subunit)
- NR3C1 (nuclear receptor subfamily 3 group C member 1)
- NR4A1 (nuclear receptor subfamily 4 group A member 1)
- OMG (oligodendrocyte myelin glycoprotein)
- PAPPA2 (pappalysin 2)
- PCDHGB6 (protocadherin gamma subfamily B, 6)
- PDE1C (phosphodiesterase 1C)
- PLEKHF1 (pleckstrin homology and FYVE domain containing 1)
- PLEKHG3 (pleckstrin homology and RhoGEF domain containing G3)
- PLG (plasminogen)
- PPP2R3A (protein phosphatase 2 regulatory subunit B''alpha)
- PROZ (protein Z, vitamin K dependent plasma glycoprotein)
- PTCRA (pre T cell antigen receptor alpha)
- PTPRJ (protein tyrosine phosphatase receptor type J)
- PVR (PVR cell adhesion molecule)
- RAPSN (receptor associated protein of the synapse)
- RFPL1S (RFPL1 antisense RNA 1)
- SEMA3F (semaphorin 3F)
- SERPINB13 (serpin family B member 13)
- SGCD (sarcoglycan delta)
- SLC17A7 (solute carrier family 17 member 7)
- SLC34A2 (solute carrier family 34 member 2)
- SLC49A3 (solute carrier family 49 member 3)
- STS (steroid sulfatase)
- SYNGR1 (synaptogyrin 1)
- THBS1 (thrombospondin 1)
- THSD4 (thrombospondin type 1 domain containing 4)
- TM4SF20 (transmembrane 4 L six family member 20)
- TNFSF10 (TNF superfamily member 10)
- TPM2 (tropomyosin 2)
- TSC22D2 (TSC22 domain family member 2)
- YY2 (YY2 transcription factor)
- ZNF37BP (zinc finger protein 37B, pseudogene)

Decreased expression (99):
ZFHX2, RPGRIP1L, DCAF4, ZNF286A, NALF2, NRGN, ZNF639, FGF6, DHRS3, PAIP2B, OAS3, CCDC121, GATA4, TSPYL2, CHM, PRSS53, XYLT1, SP1, NPFFR1, TPK1, BTF3P12, C1QTNF3, DNAJA4, ABHD17B, IFT54,
LOC390998, SPECC1L, SDC3, CBX8, SND1-IT1, LZTS3, ABHD14A, DOC2A, CLDN15, ZNF23, NKX3-2, POM121, SLC2A11, H2AC18, GPATCH2L, SIGLEC15, RNF126P1, VASH2, GALNT12, DNMT3A, CYP17A1, SIRT2, ZNF862, PAX9, VPS39,
PADI1, SERPINE2, FSTL3, RIPK4, ASPHD1, IQCC, SLC9A8, VIM, SAMD9, SGMS1, CHML, HDAC11, CHKB, SLC3A1, TDRKH, PCDHA9, ZNF254, VGF, BHLHE41, LIME1, MATK, ACBD4, FAM53B, ERN2, PPP1R9A,
HS3ST3A1, NOCT, INF2, UBTD1, SLCO2A1, TM7SF3, BCAS1, SETD1A, USB1, RNF170, ONECUT2, CDC42EP1, NTF3, HTR1E, CRYL1, H2BC17, MICAL1, HDAC5, SUSD6, FMO4, HERC5, FAM204A, KCNIP1, ARPIN
